CRCGN012_HEPG2_24H:H07
Homo sapiens, Harmonizome dataset Carcinogenome Chemical Perturbation Carcinogenicity Signatures

BRD-K88965984 40.0 um perturbation at 24 h in HEPG2 (Carcinogenome)

Set type: small molecule perturbation
Association: gene-small molecule perturbation associations by differential expression of gene following small molecule perturbation
Measurement: gene expression by L1000 assay

Increased expression (45):
- ABHD4 (abhydrolase domain containing 4, N-acyl phospholipase B)
- TXNRD1 (thioredoxin reductase 1)
- CSK (C-terminal Src kinase)
- UGDH (UDP-glucose 6-dehydrogenase)
- ABCB6 (ATP binding cassette subfamily B member 6 (LAN blood group))
- HMOX1 (heme oxygenase 1)
- MAMLD1 (mastermind like domain containing 1)
- CTSL (cathepsin L)
- SQSTM1 (sequestosome 1)
- MYC (MYC proto-oncogene, bHLH transcription factor)
- CHMP6 (charged multivesicular body protein 6)
- GPER1 (G protein-coupled estrogen receptor 1)
- MEST (mesoderm specific transcript)
- KEAP1 (kelch like ECH associated protein 1)
- CBR1 (carbonyl reductase 1)
- GFOD1 (Gfo/Idh/MocA-like oxidoreductase domain containing 1)
- ABL1 (ABL proto-oncogene 1, non-receptor tyrosine kinase)
- MAPKAPK5 (MAPK activated protein kinase 5)
- FCHO1 (FCH and mu domain containing endocytic adaptor 1)
- GSTZ1 (glutathione S-transferase zeta 1)
- TRIB3 (tribbles pseudokinase 3)
- SNAP25 (synaptosome associated protein 25)
- ZFP36 (ZFP36 zinc finger CCCH-type)
- TALDO1 (transaldolase 1)
- GCLM (glutamate-cysteine ligase modifier subunit)
- RRAGA (Ras related GTP binding A)
- HERC6 (HECT and RLD domain containing E3 ubiquitin protein ligase family member 6)
- GSR (glutathione-disulfide reductase)
- GPC1 (glypican 1)
- DEAF1 (DEAF1 transcription factor)
- PLCB3 (phospholipase C beta 3)
- CEP57 (centrosomal protein 57)
- NUCB2 (nucleobindin 2)
- LRP10 (LDL receptor related protein 10)
- EZH2 (enhancer of zeste 2 polycomb repressive complex 2 subunit)
- BHMT2 (betaine--homocysteine S-methyltransferase 2)
- LCN2 (lipocalin 2)
- DIPK1A (divergent protein kinase domain 1A)
- MBOAT7 (membrane bound acylglycerophosphatidylinositol O-acyltransferase MBOAT7)
- AKT1 (AKT serine/threonine kinase 1)
- PAF1 (PAF1 component of Paf1/RNA polymerase II complex)
- DCUN1D4 (defective in cullin neddylation 1 domain containing 4)
- BCL2L13 (BCL2 like 13)
- ABHD6 (abhydrolase domain containing 6, acylglycerol lipase)
- CCL2 (C-C motif chemokine ligand 2)

Decreased expression (27):
- IARS2 (isoleucyl-tRNA synthetase 2, mitochondrial)
- NGRN (neugrin, neurite outgrowth associated)
- CASP3 (caspase 3)
- CDC20 (cell division cycle 20)
- ZNF586 (zinc finger protein 586)
- CCNB2 (cyclin B2)
- ZMIZ1 (zinc finger MIZ-type containing 1)
- ARID5B (AT-rich interaction domain 5B)
- PPP2R5E (protein phosphatase 2 regulatory subunit B'epsilon)
- PSRC1 (proline and serine rich coiled-coil 1)
- DHRS7 (dehydrogenase/reductase 7)
- ITGAE (integrin subunit alpha E)
- OXA1L (OXA1L mitochondrial inner membrane insertase)
- NFKBIA (NFKB inhibitor alpha)
- ILK (integrin linked kinase)
- ID2 (inhibitor of DNA binding 2)
- YTHDF1 (YTH N6-methyladenosine RNA binding protein F1)
- CD58 (CD58 molecule)
- FASTKD5 (FASTK mitochondrial RNA regulator 5)
- EGF (epidermal growth factor)
- RELB (RELB proto-oncogene, NF-kB subunit)
- ZW10 (zw10 kinetochore protein)
- MST1R (macrophage stimulating 1 receptor)
- HAT1 (histone acetyltransferase 1)
- CDC42 (cell division cycle 42)
- TLCD3A (TLC domain containing 3A)
- CCL14 (C-C motif chemokine ligand 14)
